CPC002 HA1E 6H-eo 1428-10.0
Homo sapiens, Enrichr library LINCS L1000 Chem Pert

Set type: genes differentially expressed after treatment with a drug or compound
Resource: https://clue.io/

Up-regulated or higher (61):
YME1L1, INF2, KBTBD11, LMX1B, MTCL1, PPP2R5A, MLEC, APOBEC3B, IDUA, PATJ, NPRL3, PIP4K2A, HUNK, XRCC4, CYP2E1, SOS2, SEC63, PPP1CA, PIP, FRZB, POU3F2, ACAA2, HUS1, APOBEC3A, CXCL2,
KAT8, EHMT1, ATAD2, TRIM3, PMP22, WASHC4, ZNF148, ZZEF1, CPD, ANXA2P1, TAF4, FOXM1, ACTL7A, IGHM, OGT, ATP8B2, CEP76, TGFB2, ERG28, GAPDH, KDELR2, KIF22, JMJD7, DENR, COL4A3,
PRPF18, KIAA0509, PCNA, ARID4B, L1CAM, CCL5, CTSZ, TBC1D1, JPT2, CA4, ZZZ3

Down-regulated or lower (28):
- ARHGAP25 (Rho GTPase activating protein 25)
- ARL4C (ARF like GTPase 4C)
- ATF7IP (activating transcription factor 7 interacting protein)
- ATXN7L1 (ataxin 7 like 1)
- BABAM2 (BRISC and BRCA1 A complex member 2)
- BCL7A (BAF chromatin remodeling complex subunit BCL7A)
- BEND5 (BEN domain containing 5)
- CALCB (calcitonin related polypeptide beta)
- CDKN1B (cyclin dependent kinase inhibitor 1B)
- CENPM (centromere protein M)
- CEP57 (centrosomal protein 57)
- CIB2 (calcium and integrin binding family member 2)
- CLDN7 (claudin 7)
- CPS1-IT1 (CPS1 intronic transcript 1)
- DLEC1 (DLEC1 cilia and flagella associated protein)
- DRD1 (dopamine receptor D1)
- ECEL1 (endothelin converting enzyme like 1)
- ETHE1 (ETHE1 persulfide dioxygenase)
- ETV6 (ETS variant transcription factor 6)
- FKBP4 (FKBP prolyl isomerase 4)
- HADH (hydroxyacyl-CoA dehydrogenase)
- HCG4 (HLA complex group 4)
- HDHD5 (haloacid dehalogenase like hydrolase domain containing 5)
- HEMK1 (HemK methyltransferase 1, mitochondrial release factors N(5)-glutamine)
- NMT1 (N-myristoyltransferase 1)
- REX1BD (required for excision 1-B domain containing)
- SIKE1 (suppressor of IKBKE 1)
- YJU2 (YJU2 splicing factor homolog)
